ONECUT1 KO MOUSE GSE57917 CREEDSID GENE 1440
Mus musculus, Enrichr library TF Perturbations Followed by Expression

Study: GSE57917
Set type: genes differentially expressed after knockdown, knockout, mutation or overexpression of the named gene
Resource: http://www.ncbi.nlm.nih.gov/geo/

Up-regulated or higher (230):
Abraxas2, Actb, Actg1, ADSS, Akap11, Akr1a1, Aldh1a1, Anapc5, Anp32e, Arl3, Arl6, Arpc3, Atp1b3, Atp5mc3, Atp6ap2, Aurkaip1, Basp1, Bex3, Bms1, Bnip3, Bsg, Bzw1, C1qbp, Calm2, Ccnd1,
Cct2, Cct5, Cdkn1c, Cfl1, Chmp4b, Chordc1, Col5a2, Col9a1, Cox5b, Cox6a1, Csde1, Cst3, Ctnnb1, Ddah2, Ddx3x, Dennd5a, Dkk3, Dnajc7, Dnajc9, Dstn, Eef1b2, Eif1, Eif3f, Eif4a1, Eif4a2,
Eif4b, Eif5a, Elmod1, Elovl5, Erh, Ero1a, Ewsr1, Fabp7, Fam98b, Fat1, Fbl, Fus, Gapdh, Gars1, Gas1, Ghitm, Gja1, Glod4, Gnas, Gnb2, Golm1, Grb10, Gstm5, H19, H1f0,
H3c3, H3f3b, Hax1, Hes6, Hmgb3, Hmgcs1, Hmgn1, Hmx1, Hnrnpab, Hnrnpf, Hnrnph3, Hnrnpu, Hp1bp3, Hsd17b12, Hspd1, Igf1, Igf2, Ints6, Irs1, Kcnk1, Kdm1a, Klhl9, Laptm4a, Lgr4, Lmnb1,
Mad2l1, Malat1, Map2k1, Mcm7, Miat, Mki67, Mmadhc, Morf4l1, Morf4l2, Mpnd, Mrfap1, Nae1, Nap1l4, Nckap1, Ndufa13, Ndufa3, Ndufc1, Nedd4, Neurod1, Nnat, Npc2, Npm1, Nsfl1c, Nudt4, Nup62,
Oaz1, P4hb, Pabpc1, Pabpn1, Paip2, Papss1, Pbdc1, Pbk, Pcna, Pcyox1, Pdcd4, Pdcd5, Pebp1, Pgrmc1, Picalm, Pkm, Pmel, Pnp, Polr2b, Ppib, Prmt1, Prpf8, Psma4, Psmc3, Psmc5,
Ptprs, Ranbp1, Rcn2, Pan2, Rpl10, Rpl13, Rpl14, Rpl19, Rpl21, Rpl23, Rpl23a, Rpl24, Rpl28, Rpl3, Rpl35a, Rpl36, Rpl6, Rpl7, Rpl7a, Rpl8, Rpl9, Rplp1, Rplp2, Rps17, Rps2,
Rps23, Rps24, Rps26, Rps28, RPS4XP3, Rps9, Rpsa, Scarb2, Skil, Slc25a3, Slc2a1, Smc1a, Snap47, Sncg, Snrpg, Snx17, Acat2, Spg21, Sptan1, Sqle, Sqstm1, Srrt, Srsf4, Srsf5, Stmn2,
Stmn4, Stx7, Sumo3, Swi5, Tacc2, Tagln3, Tceal9, Tcp1, Tecr, Tipin, Tkt, Tma7, Tmbim6, Trim28, Tsc22d1, Tspan14, U2af1, Ube2c, Uqcrb, Usp22, Utp3, Vash1, Vdac1, Vdac2, Vti1b,
Xist, Yeats4, Ywhah, Ywhaq, Zic1

Down-regulated or lower (282):
Abracl Acadm Actr3 Ajuba Arhgap21 Arhgdia Arid1b Arl6ip6 Arl8a Atp5mk Atp5pb Atp5pd Atp5po Bach2 Bcar1 Bccip Bex1 Bhlhe22 Bpnt2 Brd2 Btf3 Btg1 Cacng4 Cacybp Casp8ap2
Ccdc142 Cdc20 Cdh11 Cdhr1 Cdk1 Cenpc1 Cetn2 Chchd2 Chd7 Chsy1 Ciao2a Cic Cks2 Cnbp Cnot6 Commd1 Coro2b Cox6c Crabp1 Crabp2 Cryaa Cryba1 Crybb1 Crybb3 Cryga
Crygb Crygd Csrp2 Cstf2t Ctps1 Cxcr4 Cyb5a Cyc1 Cyp26a1 Dapl1 Ddx6 Dek Dhcr7 Dhx15 Dlx2 Dnajc17 Dpysl2 Ecd Ect2 Eef1a1 Eef1e1 Efnb2 Eid1 Eif1b Eif3k
Elavl4 Ep300 Epha5 Ezh2 F2r Fabp5 Fam174a Fbxl16 Fbxl5 Fbxo11 Fbxo5 Fkbp3 Fnbp1l Frmd4a Fscn1 Gadd45a Gap43 Cycs Gpm6a Gpx4 Gtf2a2 Gtf2e2 H2ax H2az1 H2bc27
Hadh Hdac1 Hint1 Hmgb1 Hnrnph2 Hnrnpk Hnrnpul1 Hsp90aa1 Hsp90b1 Hspa8 Iars1 Id2 Idh1 Idi1 Ift43 Igf2bp2 Ik Il2 Ilf2 Immp1l Impdh2 Ina Irx3 Irx5 Iscu
Isg20l2 Isl1 Jpt1 Jpt2 Kdelr1 Kifap3 Klf7 Lamp1 Lamtor5 Laptm4b Lhx2 Lmo2 Lsm5 Maged1 Marchf8 Marcks Marcksl1 Mat2a Mcm4 Mdh2 Mettl9 Mex3b Mff Mllt11 Msh6
Ncoa6 Ndfip1 Ndn Ndufb10 Ndufc2 Ndufv3 Nedd8 Nelfa Nfyc Nhlh2 Nr2f1 Nucks1 Nutf2 Odc1 Onecut2 Paics Pam16 Parp2 Pbrm1 Pcbp4 Pdcd10 Pgam1 Pgk1 Pip4p2 Pnn
Polr2k Ppia Ppp1cb Pqbp1 Prelid1 Prim1 Prkaca Psma5 Psmb4 Psmb7 Pttg1 Rab5a Rab5c Rab6a Rad17 Rad21 Ran Rbm45 Rbm7 Rbmxl1 Rbp1 Rcor2 Rdx Rhoq Rnf145
Romo1 Rorb Rpl12 Rpl13a Rpl22 Rpl22l1 Rpl26 Rpl27a Rpl32 Rpl34 Rpl36a Rpl38 Rpl4 Rplp0 Rps10 Rps11 Rps12 Rps20 Rps25 Rps27a Rps27l Rps3 Rps7 S100a10 Sbk1
Sec23a Secisbp2l Selenof Sem1 Septin7 Sgta Sh3bgrl Skp1 Slc38a2 Slc39a10 Slirp Smarca4 Snhg6 Snhg8 Snrpa1 Snrpd1 Snrpe Snrpf Sox11 Sptssa Srsf1 Srsf7 Tfdp1 Tmem123 Tmsb10
Tmsb4x Tomm20 Tpm4 Trim2 Trim32 Tspan13 Tstd2 Tuba1b Tubb2a Tubb2b Tubb3 Tubb4a Uba2 Ube2d1 Ube2e1 Ubqln2 Uqcrc2 Uqcrh Vbp1 Wasf1 Wdr11 Wdr3 Wsb1 Yaf2 Ybx3
Ywhae Ywhag Zbtb18 Zbtb33 Zbtb44 Zfc3h1 Zranb2
